Organism: Homo sapiens
Source: Harmonizome dataset Carcinogenome Chemical Perturbation Carcinogenicity Signatures
Set type: small molecule perturbation
Association: gene-small molecule perturbation associations by differential expression of gene following small molecule perturbation
Measurement: gene expression by L1000 assay

Increased expression (5):
CXCR4, FPGS, CHN1, DNMT3A, CRELD2

Decreased expression (5):
PSMD10 CCNH APOA2 FBXL12 TM9SF3

Gene list: CRCGN015_HEPG2_48H:N22
phenylephrine 101.79 um perturbation at 48 h in HEPG2 (Carcinogenome)
